Set: AC-36-SY22_1uM
Species: Homo sapiens
Database: Harmonizome dataset NIBR DRUG-seq U2OS MoA Box Gene Expression Profiles
Description: Dose=1uM, Benzeneboronic acid, Carbonic anhydrase inhibitor targeting CA4 (Novartis, 66827)
Link: https://pubchem.ncbi.nlm.nih.gov/compound/66827
Set type: drug perturbation
Association: gene-drug perturbation associations by differential expression of gene following drug perturbation
Measurement: gene expression by RNA-seq

Increased expression (170):
GAPDH, RPL28, TIMP1, APEH, ROMO1, RPLP2, TRAP1, NDUFB10, IMPDH2, RPL37A, SELENOW, SNRPB, RPS15, RPL31, POLR2F, OLFML3, LMNA, CIB1, RPS18, NDUFA3, UCK2, CDC20, SMARCD2, PPDPF, BLVRB,
PRRX2, COX8A, COX6B1, POLR2L, LSM7, EIF5AL1, TUBB, TPM2, NDUFA9, FLOT1, BUD31, SNRPD2, SEC61A1, RBM38, ZSWIM8, ADRM1, NDUFA11, OAZ1, PRAF2, NCSTN, RHOG, FIBP, MANBAL, TMEM258, UBC,
ATOX1, EIF3G, MYL2, SLC3A2, YIF1A, MVP, SNX8, HMGA1, KEAP1, FAU, SF3B6, GALE, NDUFA13, PPP4C, SCAND1, ATP6V0B, ANO9, GSTP1, SNRPA, NT5DC2, PRMT1, LGALS1, MOGS, P4HB, ZNRD2,
CORO1B, NAT9, PPP1CA, IFI16, PKMYT1, RPL35A, COX5B, MICALL1, CST3, PES1, EHD4, ZMPSTE24, FTL, SSNA1, TAF10, RPS5, HSPA4, UBA52, GET3, NDUFS7, ELOVL1, CTU1, FUOM, AXL, MLF2,
CASTOR1, TINAGL1, FBXW5, ZDHHC8, TNRC18, C12orf57, DDOST, TMEM205, NDUFV3, HSD17B10, CARM1, DOK7, TMEM109, RPL15, ZNF593, NF2, RRP9, GSTO1, KRT17, ISG15, PRPF8, CPLX1, ADGRE5, MMP14, FAM193B,
SLC6A3, MICOS13, URM1, EMP3, DOC2A, CNFN, PRDX2, IFI27L2, VPS28, AKT1S1, GPC1, PSMB6, ARHGEF40, SAMM50, ECHS1, LTBR, PSKH1, SSC4D, GNA12, ECI1, RABAC1, BOP1, PTOV1, SLC52A2, PAIP2,
MSRB1, GIT1, RPS7, MTA3, RPL18A, SEMA7A, CADM4, MED11, MTFP1, SASH1, SLC39A1, BSG, NDUFB4, CD81, CAVIN1, CASKIN1, XRCC1, BOK, PHPT1, YWHAB

Decreased expression (642):
DHRS2, HNRNPAB, PDZD11, RPL23, KTN1, ACTG1, ARF6, RPL4, PABPC4, MTCH1, GLRX5, CLPTM1L, RPS27A, CBFB, POLR2B, SYVN1, HNRNPD, RPL3, LRRC37B, RPL11, TGM1, RPL12, RPL34, RBM3, HERPUD1,
RPL7A, EIF3F, RPL27A, WASHC2A, NCBP2AS2, AK5, JPT2, TSR3, RAN, BRD3OS, RPS8, EIF1, PYM1, NBEAL1, ATP6V0C, UBE2E1, AZIN1, CCDC142, RUNDC1, THOC7, SMIM12, ABTB1, ARL3, TBC1D13, TINF2,
HSPA14, IER5, TAF13, RAB5IF, FHL2, COMMD6, HDDC3, SMAD3, HMGN3, LAMTOR5, NDUFAF8, GNAS, AHCY, GPAT4, RSL24D1, ZSCAN29, EEF1D, ZMYM3, SPPL2A, NME1-NME2, MCM3, ARPC1A, TPT1, FNTA, MRPS7,
ZBTB25, RPS20, MYC, EBNA1BP2, TMEM167A, MTURN, SELENOH, RPS4X, EID2, RRAS2, PRAME, PLAGL2, RPL37, PXMP2, RPL9, TARDBP, TMA7, SRP19, MRRF, DCP1A, CDK4, NAA40, AP3S1, SART3, AKT3,
RPL35, PSMD8, MESD, EIF3B, COTL1, XAGE1A, NAT10, TRIR, SRP14, RPS23, CCNY, RTF2, EEF1A1, RPL6, ATP5PF, PGK1, RPE, FAM168B, FSTL1, NME4, TMEM98, NEFL, TIMM8B, COMMD7, SEC61G,
TMEM219, TXNDC5, RUSC1, PVR, RPS17, CDIPT, PRKRA, ISCU, TUBB6, PRR5L, LARP6, PDIA6, PKN2, SMIM13, HDHD5, POU2F1, RFTN1, FOXO6, SND1, RBCK1, NCKAP1, DROSHA, MRPS35, HRNR, RTL8A,
MAGEA3, MYH10, TRUB2, COA4, FBXO7, SALL2, RAB11FIP5, PSMD9, OSBPL10, CENPT, CLIC4, TPX2, RPL14, MRPL48, CHCHD2, JTB, DBI, FBH1, EI24, PIM3, STMN1, CMTM3, CFDP1, SRSF7, CDK2AP1,
FUNDC1, YIPF5, SPATS2L, SPARC, TMED3, KCTD20, PDS5A, AP1G1, TCHP, ITGB1BP1, BNIP2, TRIM44, TMSB4X, KIF11, WTAP, TAF9, ARPC2, ZNF207, DNM1L, KHDRBS1, CAP1, RPL27, PARK7, RPL8, DHRS4L2,
UBAC1, GUCD1, TANGO2, TMED9, HSBP1, TOMM20, PLEKHO1, RBIS, SLC30A3, SRSF5, KRT10, RPL39L, YBX3, ACAA2, PSMC6, ZSCAN32, RPS12, TOMM7, DPM1, HMGB3, SLC30A1, PKM, CNDP2, CDK5RAP3, SKA2,
ENAH, RPS26, NBEAL2, PMVK, RBPJ, MCL1, ZSCAN18, FAM149B1, TMEM177, GNL3, RHEB, ERH, DDX5, IFT52, POTEF, MOGAT2, MDM4, PPP4R1, PRELID1, RNF114, SEC13, PPP2CA, CCT6A, ACBD6, BET1,
UBE2E3, GLI4, HINT1, PSMF1, MRPL10, C12orf43, NDUFS1, IDS, SPTLC1, S100A10, SNRPC, SORD, CBX2, DNPEP, USP5, MRM2, FAM53C, FEN1, CNOT9, RBM22, UHMK1, PAPSS1, TOMM34, LAMA1, STX18,
PTPRN2, TRIM39, CHCHD1, RPS6, OGA, RACGAP1, ZCCHC17, SH3BGRL3, TBC1D10B, SEPTIN8, RPL5, SRR, HEXD, SMPD4, NFKBIA, NCOA3, FTH1, FAM241B, SUGCT, CYFIP1, PSMG3, VPS35, SS18L1, RPL29, LRRC58,
PCGF5, GALNS, FBL, PMEPA1, PURB, GAK, DNAJC15, NOP53, VIRMA, RPL13A, SEMA4F, GNPDA1, CDCA2, QSER1, ATG10, OSBPL2, DYNLL1, RPL21, THUMPD3, TCF15, USP30, VMA21, SLU7, HS6ST1, CCDC50,
COMMD1, UQCRH, DGUOK, UBE3C, SWI5, VPS72, SRSF3, WIPI2, NDUFS2, RERG, MAPK1, BTN3A3, YWHAQ, XRCC6, GPATCH4, TLK2, BLMH, ATP6AP2, GNB1, CHCHD4, PCNX1, RNF34, GHITM, DCTN3, CDC6,
TRIP13, MAGEA4, RPL30, HNRNPA2B1, FBXW7, CD99, ATAT1, ORC5, SNX33, NOL4L, RNASE7, DLG1, NSD2, BEST1, ATP5F1B, GOLGA4, HMBOX1, SOCS4, PHF14, PSMA1, CPSF4, SYNGR3, PEA15, RCAN3, HDDC2,
CHMP2B, HNRNPM, B2M, DHX15, TM9SF3, OGT, PER3, NPC2, FNBP1, COPS7A, COX7A2, ASIC1, SLIRP, TCF7L1, MTHFD1L, PCLAF, MED28, SLC25A5, SLC35E2B, MRGBP, TCP11L1, DDX17, GPSM2, LFNG, TCEA2,
COBL, SNRNP48, MRPL43, STAMBP, SRSF9, CTDSPL2, PGM1, ACACA, RNASE3, HTATIP2, MAPK1IP1L, GSTZ1, CMTM7, FBXL12, ARL2BP, EIF2B2, ZPR1, VEGFB, RHOB, COX5A, C2orf42, TUBD1, GYG1, EDARADD, RPL23A,
MRFAP1, SLAIN2, RNF19B, RIMS3, ZBTB48, AFG3L2, PARP4, TUBA1A, TYMS, MLLT10, TBCCD1, WDR45B, CRKL, MAGEA1, FYTTD1, CENPF, SIRT7, PTS, YWHAE, AHNAK2, LSM4, PSMB4, C1orf122, HAUS4, CENPVL3,
MLLT1, EXOC5, HMOX1, KANSL2, CRELD2, PKP3, DCUN1D5, PSD3, SEPTIN2, MAPRE2, ZFX, PDCD11, VOPP1, HAX1, MRPS23, AMMECR1L, NENF, MED19, ZNF623, DYNC1H1, STAT2, EBPL, STIL, SNRNP40, CMAS,
NME2, TMEM14B, RNF115, GPM6A, TMED2, HIF1A, RAB34, TMX4, GTF2B, EDEM1, REEP4, EPB41L5, KPNB1, ACSL3, MAPK7, INO80C, JPT1, UBALD1, PCBP1, JUND, EIF2D, MUSK, SNW1, TTI1, MRPL13,
SUCLG1, CAMK2N2, EML4, ACOT9, PGRMC1, ID1, NSFL1C, COX6C, CDC42, EIF4G2, PCMT1, ZFP64, CTF1, BANF1, TTC23, MTPN, FUCA2, TP53INP1, TPM1, IST1, CIZ1, DDX54, RAB27A, SMIM10L1, STXBP1,
UTP4, B4GALT1, REPS1, RHBDD1, TUBB2A, IGSF9, CREG1, DEDD, PHLDA1, GSK3B, ACTN1, SYPL1, CCDC43, JUP, EPC2, TMEM263, AP4E1, ZDHHC16, ANXA4, NUF2, BORA, RAB9A, ISL2, ZC3HC1, RFX1,
PDE2A, SSRP1, AARD, MRPL20, CERK, TXNL4A, STAT1, GDF9, IGF1R, YKT6, RAB8B, COPA, IGFBP7, ANAPC2, COX14, RNF141, MAPK14, RCAN1, CEBPD, ASAP1, DZIP1, KIAA1191, TMEM97, TRIP12, KHNYN,
TMEM150A, PRKD1, RALY, LTA4H, FOXF2, TOP2B, SEC61B, YTHDF3, RAPGEF1, PXDC1, BUB3, CTSC, GTF3A, PREPL, IFNGR1, AP1G2, METTL4, CTNNBIP1, OSTC, UBE2O, SDF2L1, RHOQ, UQCRHL, SLC39A14, SYNRG,
HSD17B14, SLC25A15, SAP30L, PGAM4, TRADD, SEPTIN5, KCMF1, KCNH8, SERF2, CCT2, SRSF2, MOCS2, NDUFB2, ESPL1, PITPNB, ZNF691, SELENOK, PLPP1, FYRD1, MGST3, ITGAE, GFM2, VAMP7, PINK1, RRP36,
CACNA2D4, RHNO1, UHRF1, CYSTM1, RBFA, ZNF358, BRD9, PCF11, SAP18, CNBD2, CLIP1, UBXN4, ARFGAP3, UBE2V2, LMTK1, ETV4, CENPP
